Organism: Homo sapiens
Source: Enrichr library LINCS L1000 Chem Pert
Set type: genes differentially expressed after treatment with a drug or compound
Resource: https://clue.io/

Up-regulated or higher (89):
ADCK2 ADRA1A ADRB3 AK2 AKTIP ALDH1A3 APOA1 APOC4 ART3 ASGR2 ASIC1 AVEN BABAM2 BRCA2 C2CD2L CAMK2B CARTPT CASQ2 CCDC91 CD84 CEND1 CLCNKB CLNS1A COX7C CPA2
CPNE3 CYP2E1 DCSTAMP DOCK6 DOCK9 DTX2 EPS8L2 ERBIN FEN1 FKBP1A GABRA6 GAPDH GINS3 GPRASP3 GYG2 HOOK2 IBTK IDUA IER3IP1 IL12A ITGA10 ITGB5 ITPR1 JUN KAZN
KCNH6 KIF2A LHCGR MAP4K1 MTA2 NAV2 NOS2 NOTCH2 NOX1 NR4A3 NRSN2 NSUN6 OAZ2 PHC1 PRAMEF11 PRAMEF12 PROM1 PTMA RRN3 SLC25A46 TCF12 TGFB2 TGM2 TGM3 THRA
TMEM156 TMEM161A ZBTB24 ZNF512B ZNF783 ZNF787 ZNF79 ZNF821 ZNF83 ZNHIT2 ZNHIT3 ZNHIT6 ZSCAN18 ZSCAN2

Down-regulated or lower (141):
A1CF, ABCF1, ACO2, ACTG1, ADH5, AKR1B1, AKT3, AMACR, AMDHD2, ANGPTL2, ANO10, AQP1, ARHGAP25, ARHGAP28, ARID5B, ARSD, ATF1, AURKA, BAHCC1, BCAN, BCR, BHLHE40, BSPRY, C5, CA4,
CACNG4, CACNG5, CAMK1G, CAPRIN1, CARMIL1, CASP3, CCHCR1, CCKBR, CCR9, CD63, CD84, CDK14, CELA2B, CENPC, CHMP1B, CLDN11, CLDN7, CLN8, CNOT4, CNPY2, CNTN1, COPZ2, CPD, CREBBP, CTRL,
CUL9, CYLD, DAXX, DBI, DDX27, DDX4, DIAPH1, DIPK2B, DLEC1, DLGAP1, DMAC2L, DOC2B, DOK5, DPYSL3, DSN1, DTNA, DTNB, EDNRB, EED, EGFR, EIF1AX, EIF4E2, EMC7, EML3, EPHA3,
ERVMER34-1, FAM149B1, FAM153A, FBXL12, FBXL6, FFAR2, FLAD1, FOXA2, FUCA1, GJB1, GOLPH3L, GPR135, GUCA1A, H4C4, HAVCR1, HBS1L, HCG4B, HDAC6, HEMK1, HIF1AN, HKDC1, HLA-B, HLA-C, HNRNPAB, HNRNPH2,
HNRNPH3, HOMER2, HSF1, INPP1, JMJD6, JPT2, KBTBD2, KIF14, KLF9, KLHL21, KLHL26, LDLRAD4, LHX1, LINC00597, LIPA, LSM14A, MBD3, MTERF3, MYO10, NGRN, NNT, NOS3, NOSIP, PAGR1, PHKB,
PNMA2, PPIC, PPIL2, PSIP1, PTK2B, PTPRK, RECK, REEP5, RNH1, SH3BP5, SMIM2, SMNDC1, SPAG7, SQOR, STAT5B, TMCO1

Gene list: CPC006 PC3 6H-16-hydroxytriptolide-0.08
